GSE193177 1 V 0 ST266 MOUSE
Mus musculus, Enrichr library RummaGEO DrugPerturbations 2025

Study: GSE193177
Set type: genes differentially expressed after treatment with a drug or compound
Resource: https://rummageo.com/

Up-regulated or higher (707):
A1cf, Aasdh, Abcc5, Abcd1, Abcf1, Abhd18, Acadl, Acadvl, Acot6, Acp6, Acsm3, Acss1, Acss3, Actb, Actg1, Actr3, Adam33, Adamtsl5, Adck5, Adcy6, Adss2, Afg1l, Ago2, Agpat1, Agr2,
Ahcyl2, Ahnak, Akap1, Akap10, Akr1e1, Alg8, Ampd3, Ank1, Ankle1, Ankrd27, Ankzf1, Ano7, Anp32a, Ap3b1, Ap3d1, Ap3s1, Ap5z1, Apeh, Apoc2, Aprt, Arfgef1, Arhgap12, Arhgap17, Arhgap27, Arhgef38,
Arpin, Asb2, Atg4c, Atp10b, Atp2b1, Atp2c1, Atp2c2, Atp6v1c1, Atp6v1h, Atp8a1, Atxn2l, Atxn3, B3galnt2, B3gat3, B3gnt3, B4galt4, B4galt6, Baiap2l2, Bcas1, Bcl2l15, Bicd1, Bop1, Bphl, Brpf3, Bspry,
Btbd19, C2cd2, Canx, Caprin1, Carm1, Carmil1, Cars2, Casp8, Casq2, Ccdc107, Ccdc191, Ccdc91, Ccnl1, Cct2, Cct3, Cd164, Cdc42ep5, Cdk10, Cdpf1, Celf1, Cep15, Cep95, Cers6, Cfap69, Cftr,
Cgn, Chka, Chodl, Chordc1, Chtf8, Ciao2a, Cilk1, Ckm, Clca1, Clcn2, Clcn5, Clic1, Cmas, Cmbl, Cmc2, Cngb1, Cnih4, Cnnm4, Coa3, Coa4, Cog6, Cops7a, Coq2, Cox19, Creld2,
Crk, Crybb3, Cryzl1, Cse1l, Csnk2a1, Ctnna1, Ctns, Cyb561a3, Cyb5a, Cyb5rl, Cyfip1, Cys1, Cysltr1, Czib, Daam1, Dapk3, Dars1, Dctd, Ddah1, Ddc, Ddx17, Dennd6a, Dgka, Dgkd, Dglucy,
Diaph1, Dis3l, Dmbt1, Dmpk, Dnaaf9, Dnaja1, Dnajb2, Dnajb9, Dnajc11, Dnajc13, Dop1b, Dpagt1, Drosha, Dsc2, Duox2, Dus2, Dusp19, Dusp5, Dusp6, Dynll1, Eci1, Eef1g, Egln3, Ehbp1l1, Eif2b4,
Eif2b5, Eif3g, Eif4b, Elavl1, Elovl7, Emg1, Endog, Entpd7, Entr1, Epb41l4a, Epb41l4b, Epg5, Epha2, Eps15l1, Eps8l2, Ercc1, Erich4, Ero1a, Esrp1, Esrp2, Etfbkmt, Exoc3l4, Faap20, Fam114a2, Fam120a,
Fam120b, Fam13b, Fam161b, Fam162a, Fam185a, Fam187b, Fam193b, Fam3b, Fam50a, Fam78a, Farsa, Farsb, Fastkd1, Fastkd2, Fbf1, Fbh1, Fbxl19, Fbxl22, Fbxl5, Fbxo9, Fem1b, Fer, Fermt1, Fkbp2, Fkbp4,
Flvcr2, Fmo5, Fubp1, G3bp1, Gale, Gask1b, Gata5, Gata6, Gbf1, Gch1, Gdap2, Gemin6, Gfer, Gfm2, Gfpt1, Gigyf2, Gjb1, Gmds, Gnpda1, Golph3l, Gpd2, Gpx2, Gramd1b, Gripap1, Gsdmd,
Gsdme, Gsto1, Gtf2h1, H2ac25, Hao2, Hax1, Heatr5a, Hepacam2, Herc2, Hgfac, Hibadh, Hif3a, Hikeshi, Hmces, Hnrnpa2b1, Hnrnph3, Hnrnpu, Hoxb6, Hoxd4, Hps4, Hps5, Hs1bp3, Hsf1, Hsp90aa1, Hsp90b1,
Hspa4, Hspa5, Hspa8, Hspb1, Hspb7, Hspd1, Hspe1, Hsph1, Htra2, Hyou1, Ide, Ier3, Ifrd2, Igf2bp2, Igip, Ikbke, Impa1, Inpp5j, Inppl1, Ints11, Ints3, Ints4, Ipo8, Iqcc, Irak4,
Irf2, Irf3, ISOC2, Isx, Itga2, Itga6, Itgb6, Josd2, Kcnip2, Kcnk1, Kcnk16, Kcnmb1, Kctd21, Kdm1b, KIAA0930, Mpp1, Kirrel2, Kmt5a, Kpnb1, Krcc1, Krt7, Krt8, L2hgdh, Larp1b, Lasp1,
Lclat1, Ldb3, Leng1, Lgals2, Lima1, Liph, Lmnb2, Lpar5, Lrrc1, Lrrc19, Lrrc26, Lrrc4, Lrtm3, Lsr, Luc7l, Mab21l4, Macir, Manf, Map3k12, Gck, Mapk13, Marveld3, Mast2, Mat2a, Mavs,
Lpcat4, Mc1r, Mcc, Mea1, Mep1b, Mettl16, Mettl3, Mettl4, Mettl8, Mga, Mgat3, Mgat4a, Mgat4c, Mgst2, Mgst3, Mib2, Miga2, Mix23, Mlh3, Mllt10, Mllt3, Mmaa, Mmp10, Mogs, Mplkip,
Mrpl12, Mrpl15, Mrpl24, Mrpl34, Mrpl38, Mrpl42, Mrpl51, Mrpl52, Mrps7, Mtf2, Mtg2, Mthfsd, Mto1, Mtrf1l, Mtx2, Muc2, Muc3a, Mvp, Myadm, Myb, Myh7, Myo19, Myo1d, Naa10, Nabp1,
Nampt, Nans, Ncoa4, Ndufaf6, Nek6, Nfkbia, Ngly1, Nlk, Nlrc4, Noc2l, Nop10, Nop56, Nostrin, Noxa1, Noxo1, Npepps, Nr1h3, Nsd3, Nup205, Nup35, Nvl, Ogdh, Ogt, Oma1, Omp,
Ost4, Ostn, Ovol1, Oxnad1, Oxsm, Oxsr1, Pabpc4, Pabpn1, Pafah2, Pak4, Papola, Pcbd1, Pcbp1, Pced1a, Pcgf6, Pde9a, Pdia4, Pdrg1, Pdzk1, Per2, Pex26, Pex6, Pfas, Pgap1, Pigf,
Pgghg, Pglyrp1, Pgm1, Phactr4, Pheta1, Phrf1, Pi4k2a, Piga, Pigr, Pigv, Pigw, Pak1, Plac8, Plcb3, Pld1, Pld2, Plek2, Plekhh1, Plekhj1, Plin4, Plod3, Pnisr, Pof1b, Polb, Polg,
Pop1, Popdc1, Ppard, Ppm1h, Ppp1r11, Ppp1r14d, Preb, Prelp, Prepl, Prkag2, Prkg2, Prmt2, Proser3, Prpf38b, Prpf40b, Prr15l, Prrc2a, Prss8, Psmb5, Ptcd3, Tep1, Ptges3, Ptges3l, Ptgr2, Ptgs2,
Ptpn3, Pts, Rab21, Rab29, Rab3gap2, Rad23a, Radx, Rai14, Ralgapa2, Rangap1, Rap1gds1, Rbm10, Rbm12b1, Rbm14, Rbm45, Rbm5, Rep15, Rexo2, Rexo4, Rfx1, Rgl3, Rhbdd2, Rhebl1, Rimbp2, Riox2,
Ripk3, Rmc1, Rmnd1, Rnf121, Rnpep, Rorc, Rpain, Rpl18, Rpl28, Rpl37a, Rpl38, Rplp1, Rplp2, Rps10, Rrbp1, Rreb1, Rtkn, S100a10, S100g, Sccpdh, Scly, Scyl1, Sdc1, Sdha, Sec23a,
Sema4a, Sema4b, Serp1, Set, Sgsm3, Sh3d19, Sh3tc2, Sir2l1, Six5, Slc10a7, Slc25a3, Slc25a37, Slc25a39, Slc26a11, Slc26a3, Slc30a6, Slc34a2, Slc35e1, Slc35f2, Slc35f5, Slc37a1, Slc37a3, Slc39a14, Slc39a9, Slc3a1,
Slc9d1, Sltm, Slx4, Smcp, Smtn, Snap23, Snapc3, Snrnp48, Snrnp70, Snx1, Snx16, Snx27, Snx6, Sod1, Spice1, Spmip3, Spock2, Spry4, Sptssa, Sqor, Srpk1, Srprb, Srrt, St13, St14,
St3gal6, St6galnac2, Stat6, Stip1, Stk16, Stk25, Stx4a, Sult1b1, Synrg, Taf12, Taf13, Taf15, Taf4, Taok3, Tarbp2, Tardbp, Tars2, Tbc1d13, Tbc1d8b, Tbccd1, Tceal8, Tcf23, Tfb1m, Thap1, Thoc5,
Timcc, Timm21, Timm44, Tjp2, Tm4sf4, Tm4sf5, Tm6sf1, Tm6sf2, Tmco6, Tmem106a, Tmem126b, Tmem143, Tmem150a, Tmem165, Tmem181a, Tmem230, Tmem273, Tmem54, Tmem62, Tmem80, Tnfaip3, Tonsl, Top1, Tpm4, Tpra1,
Tra2a, Trappc13, Trappc14, Trappc8, Trim31, Trmt10b, Trmt1l, Trpt1, Tspan8, Ttll12, Tubal3, Tubd1, Tufm, Tvp23b, Tyk2, U2af2, Uba5, Ubap2, Ube4a, Ube4b, Ubqln4, Uchl3, Uhrf2, Unc13b, Uqcrh,
Usp10, Usp33, Vars2, Vasp, Vdr, Vegfa, Vnn1, Vps26c, Vps52, Wasl, Wdr46, Wdr97, Wrap73, Wscd2, Xbp1, Xiap, Yars2, Ydjc, Yme1l1, Zan, Zbtb40, Zbtb7b, Zc3h3, Zcchc8, Zdhhc19,
Zfc3h1, Zfhx2, Zmynd15, ZNF446, Znhit1, Zranb2, Zscan26

Down-regulated or lower (885):
Aagab, Aar2, Abca5, Abcc6, Abcd4, Abhd13, Abhd17a, Abi2, Abi3bp, Abl1, Accs, Acp3, Acta2, Adam19, Adamts17, Adamts7, Adcy1, Adgra1, Adgra2, Adgrl3, Adi1, Adra1b, Afap1, Afg2a, Afp,
Ager, Aif1l, Aifm3, Akap5, Akirin1, Akt1, Aldh1l1, Aldh2, Aldoc, Alg10, Alkbh3, Anapc16, Anapc7, Ankrd31, Ankrd44, Ankrd50, Aoah, Aph1b, Aptx, Arhgap23, Arhgef17, Arid1b, Arl2bp, Armc5, Armcx4,
Armcx5, Arrdc4, Arsb, Astn2, Atg10, Atl1, Atmin, Atosa, Atp11c, Atp13a2, Atp6v0a1, Atpaf2, Atrnl1, Atxn1l, Axdnd1, Axin1, B4galt2, Barhl1, Bche, Bckdha, Bcl2l11, Bik, Bin3, Blvrb, Bmal1,
Bmp7, Bmpr1a, Bmpr2, Bnip3l, Bptf, Brap, Brd2, Brix1, Brpf1, Bscl2, Btbd10, Btd, Btg3, Cacna2d1, Cacng7, Cadm1, Camk2g, Camsap2, Casc3, Caskin2, Ccdc149, Ccdc50, Ccdc88c, Ccne1, Ccny,
Ccnyl1, Ccz1, Cdadc1, Cdc14b, Cdc40, Cdc42bpa, Cdh5, Cdh6, Cdk13, Cdk14, Cdk19, Cep120, Cep57, Cerk, Cfap36, Chd1, Chic2, Chrac1, Ciart, Cibar1, Cirbp, Ckb, Ckmt2, Clcn6, Clic6,
Clstn1, Cmtm6, Cnep1r1, Cnih2, Cnn2, Cnot11, Cnot8, Cntn3, Coch, Cog3, Col23a1, Col26a1, Col4a1, Col9a2, Colgalt1, Cpeb1, Cplx2, Cpm, Cpq, Crbn, Crtam, Crtc2, Crtc3, Csgalnact2, Csnk1g2,
Csnk2a2, Ctnnbip1, Ctsh, Cttnbp2nl, Cul9, Cux1, Cwc15, Cwc22, Cwc25, Cxcl13, Cxcl14, Cyb5r3, Cyfip2, Cpn1, CYP21A2, Cyth3, Dact3, Dazap2, Dbnl, Dcaf5, Dcaf7, Dchs1, Dclk1, Dct, Ddrgk1,
Ddx24, Ddx54, Ddx6, Degs1, Dennd1a, Dennd3, Dennd5a, Derl1, Dgcr2, Dgke, Dhx36, Dhx8, Dicer1, Diras2, Dis3, Dis3l2, Dlx1, Dmxl2, Dnajb12, Dnal4, Doc2a, Dok4, Dpp3, Dtd1, Dtnbp1,
Dusp22, Echs1, Edn3, Ehd3, Eid2b, Eif2ak1, Eif2ak2, Eif2b2, Eif5a2, Elf2, Elk4, Emc8, Emid1, Emilin3, Emp2, Endod1, Enpp5, Entpd2, Entrep1, Epas1, Hlf, Epb41, Ephb1, Epm2a, Erlec1, Exoc2,
Exoc4, Ext2, Extl3, F2r, Fads1, Fam124a, Fam167a, Fam168a, Fam168b, Fam171a1, Fam204a, Fam222a, Fam76a, Fam76b, Fan1, Fasn, Fat4, Fbxl17, Fbxo11, Fbxo17, Fbxo21, Fbxo7, Fbxw8, Fdps, Fech,
Fermt2, Fgfrl1, Fhad1, Fibcd1, Fig4, Fkbp1b, Foxj2, Foxp4, Fras1, Frem1, Frem2, Frmd4a, Frs2, Fstl4, Fto, Fuca1, Fus, Fzd8, Gab2, Gabpb1, Gabrb3, Gabrg3, Gak, Galc, Galns,
Garre1, Gatad2b, Gfra1, Gga2, Ggh, Ggps1, Ghrl, Git1, Gjd3, Gkap1, Gm2a, Gna12, Gng11, Gnpda2, Got2, Gpalpp1, Gpam, Gpatch2l, Gpc4, Gpd1l, Gpr137b, Gpr156, Gpr161, Gpr50, Gpx3,
Gria1, Grsf1, Gsg1l, Gstz1, Gtf2f2, Gtpbp1, Gtpbp10, H3-3A, Hacl1, Hao1, Hcfc1, Hcls1, Hdgfl3, Heca, Hemk2, Hip1r, Hipk2, Hira, Hmcn1, Hmgb2, Hmgb3, Hmgn1, Hmgn2, Hnf1a, Hnrnpa0,
Hnrnpdl, Hnrnpl, Hnrnpul1, Hoga1, Cpd, Hp1bp3, Hpn, Hsd17b13, Hycc1, Igf1r, Igf2, Il17d, Il17ra, Il17rd, Il22ra2, Inafm1, Inpp4b, Inpp5d, Inpp5k, Ints15, Iqcb1, Iqsec2, Isg20l2, Itga7, Itga8,
Itpka, Jdp2, Jmy, Kansl3, Kat14, Kat7, Kbtbd2, Kcnab3, Kcnip1, Kcns3, Kcp, Kctd10, Kctd13, Kctd18, Kdm2b, Kdm3a, Kdm4a, Kdm4b, KIAA1143, Kidins220, Kif26b, Kirrel1, Klb, Klf13, Klhdc9,
Klhl30, Klhl36, Klhl6, Kmt2b, Kng1, Krabd3, Krtap17-1, Lamb1, Lamc1, Laptm4b, Large1, Ldb1, Ldlr, Ldlrad4, Ldlrap1, Lect2, Lhfpl1, Lhfpl4, Lims1, Lix1l, Lmcd1, Lmo4, Lrch2, Lrif1, Lrp3,
Lrpap1, Lrrc28, Lrrc47, Lsm11, Ltbp1, Lzts1, Macroh2a2, Maf1, Malt1, Maml1, Maml3, Man1a2, Man2b1, Manbal, Map1b, Map2k7, Map3k7, Map3k8, Map4k5, Mapk9, Mapkapk2, Mb21d2, Mboat2, Mcm9, Mcrip1,
Mcrs1, Mdga1, Mecp2, Med16, Mef2c, Meltf, Metrn, Mfap3l, Mfge8, Mgll, Mid2, Mindy2, Mkrn1, Mocs1, Mprip, Mpst, Mpzl1, Ms4a15, Msantd3, Mta2, Psap, Mtcl2, Mtmr10, Mtmr12, Mtss2,
Mvb12b, Mxra7, Mycbp2, Myl9, Mylk, N4bp3, Narf, Ncam1, Ncapg, Ncapg2, Ncoa1, Ndst1, Negr1, Neil3, Nell2, Nenf, Nfil3, Nfrkb, Ngfr, Nin, Nkd1, Nlrx1, Nom1, Nop53, Notum,
Npat, Npc2, Nphp3, Npnt, Nptxr, Nr2c2, Nrbp1, Nrep, Nrg3, Nrip2, Nrp2, Nsmce2, Nt5c2, Nup54, Odf2, Oga, Ogdhl, Ogfr, Olfml1, Orai2, Os9, Otulin, Pacc1, Pacs1, Padi4,
Pafah1b2, Pard3b, Pard6g, Parp12, Paxip1, Pccb, Pcdh15, Pcdh17, Pcdh7, Pcdh9, Pcdhgc4, Pcif1, Pcmt1, Pcp4, Pcp4l1, Pcsk6, Pdcd7, Pde4a, Pde8a, Pdk1, Pdlim1, Pdp2, Pdzd8, Pdzrn3, Peli2,
Pex5, Pgam2, Pgrmc2, Phc1, Phf13, Phf14, Pias3, Piezo2, Pik3c3, Pik3r2, Pik3r3, Pip5k1c, Pitpnb, Piwil2, Pja2, Plbd2, Plcb4, Plcg1, Plekhm2, Plod1, Plppr1, Plrg1, Podxl2, Pogz, Pold2,
Poldip3, Polr3f, POM121C, Porcn, Pou2f1, Pou6f1, Ppil4, Ppp1r12b, Ppp2r1a, Ppp2r3a, Prkacb, Prkce, Prkcg, Prkd3, Proser1, Prpf19, Prpsap1, Prr5, Pskh1, Psma1, Ptar1, Ptges, Ptpdc1, Ptprm, Ptpru,
Pxdn, Pxn, Pygb, Pygo1, Qki, Qprt, Rab11fip2, Rab11fip5, Rab12, Rab19, Rab23, Rab32, Rab34, Rab43, Rabgap1, Rad17, Rad21, Rapgef1, Rasl11b, Rassf2, Rbbp6, Rbm12, Rbm18, Rbm22, Rbm3,
Rbm7, Rchy1, Rcn2, Reep1, Reep5, Reps1, Rest, Ret, Rev1, Rev3l, Rfc3, Rfxap, Rgs12, Rigi, Ripk2, Ripor1, Rlf, Rmnd5a, Rmnd5b, Rnaseh2b, Rnf139, Rnf144a, Rnf146, Rnf157, Rnf166,
Rnf169, Rnf19b, Rnf2, Rnf225, Rnf34, Rnf4, Rnf6, Robo2, Rora, Rp9, Rprd1b, Rprd2, Rsph4a, Rtca, Rtf2, Rtp4, Rwdd3, Rxra, Rxylt1, Sacs, Sall2, Samtor, Sap30bp, Sapcd2, Saraf,
Sbk1, Scaper, Scarb2, Scyl3, Sdc3, Sdk1, Sdk2, Senp1, Sephs1, Sephs2, Serinc1, Serinc5, Sesn2, Sesn3, Setbp1, Setd1a, Setd2, Setd5, Setd7, Setdb2, Wbp4, Sf3b4, Sfmbt1, Sfrp1, Sh3tc1,
Shisal1, Shld2, Sigmar1, Sil1, Sin3a, Ski, Skic8, Slc11a2, Slc17a5, Slc20a1, Slc24a3, Slc25a12, Slc25a16, Slc29a3, Slc2a8, Slc35d3, Slc36a4, Slc38a2, Slc38a4, Slc39a8, Slc41a3, Slc44a3, Slc46a1, Rft1, Slc6a4,
Slc72a1, Slc7a8, Slc9a6, Slco2a1, Slitrk3, Smad1, Smad2, Smarcd1, Smarce1, Smc5, Smg6, Smim1, Smpd1, Smurf1, Snai1, Sntb2, Snw1, Snx11, Snx17, Spats2l, Spns2, Spopl, Sppl3, Sprtn, Spsb1,
Sptlc1, Srebf2, St3gal3, Stard5, Stimate, Stk24, Stx6, Sub1, Supt6, Susd1, Syngr1, Tacc1, Tada2b, Taf7l, Tamalin, Tatdn2, Tbc1d1, Tbc1d10a, Tbc1d17, Tbc1d22a, Tbcc, Tbcd, Tcerg1, Tcf20, Tcf3,
Tdrp, Tecr, Tent2, Tent4a, Tesmin, Tet1, Tfdp2, Tfip11, Tfrc, Thoc3, Thra, Thrap3, Thsd4, Timp3, Tlk1, Tlr5, Tm2d2, Tm7sf3, Tm9sf1, Tmem170b, Tmem192, Tmem200b, Tmem222, Tmem26, Tmem268,
Tmem52, Tmem64, Tmem8b, Tmx4, Tnip2, Tnk2, Tnks, Tob2, Tomm20, Tor1aip1, Traf3, Traf4, Traf6, Trafd1, Trib3, Trim24, Trim56, Trp53inp1, Tshz1, Tspan18, Tspan3, Tspan9, Tst, Ttc23, Ttyh3,
Tut4, Txnrd3, Ube2e2, Ube2i, Ubr7, Ubtd2, Ufd1, Ufsp1, Ulk1, Unc119, Uri1, Usb1, Usp12, Usp22, Usp25, Usp30, Usp6nl, Usp7, Uspl1, Vamp2, Vasn, Vcf1, Blm, Vps53, Wasf2,
Wbp1l, Wdr26, Wdr33, Wdr45b, Wdr6, Wdr91, Wfdc13, Wipi1, Wwox, Xab2, Xpc, Xpo4, Xpo6, Xrn1, Xylt1, Ypel5, Zbed3, Zbtb22, Zbtb42, Zbtb47, Zbtb5, Zc3h13, Zc3h6, Zc3hc1, Zdhhc20,
Zdhhc3, Zdhhc4, Zfp212, Zfp28, Zfp316, Zfp319, Zfp354c, Zfp46, Zfp512b, Zfp516, Zfp618, Zfp652, Zfp687, Zfp90, Zfpl1, Zfpm1, Zgrf1, Zhx3, Zkscan17, Zkscan6, Zmat3, Zmym4, ZNF251, ZNF282, ZNF362,
ZNF395, ZNF646, ZNF777, ZNF804B, Zranb1, Sp2, Zscan25, Zswim1, Zyg11b
